Gene set: Fingolimod (hydrochloride)_SK-MEL-2
Species: Homo sapiens
Database: Harmonizome dataset Tahoe Therapeutics Tahoe 100M Perturbation Atlas
Description: Fingolimod (hydrochloride) perturbation in SK-MEL-2 cell line (Tahoe Therapeutics)
Set type: drug perturbation
Association: gene-drug perturbation associations by differential expression of gene following drug perturbation
Measurement: gene expression by RNA-seq

Increased expression (100):
- FN1 (fibronectin 1)
- GOLGA4 (golgin A4)
- SPAG9 (sperm associated antigen 9)
- FNDC3B (fibronectin type III domain containing 3B)
- LINGO2 (leucine rich repeat and Ig domain containing 2)
- KMT2E (lysine methyltransferase 2E (inactive))
- ERO1A (endoplasmic reticulum oxidoreductase 1 alpha)
- FMNL2 (formin like 2)
- SETD5 (SET domain containing 5)
- RAD51B (RAD51 paralog B)
- CLIP4 (CAP-Gly domain containing linker protein family member 4)
- CLINT1 (clathrin interactor 1)
- LSAMP (limbic system associated membrane protein)
- EYA1 (EYA transcriptional coactivator and phosphatase 1)
- CHST11 (carbohydrate sulfotransferase 11)
- CHD1 (chromodomain helicase DNA binding protein 1)
- CENPF (centromere protein F)
- MSN (moesin)
- HELZ (helicase with zinc finger)
- JMJD1C (jumonji domain containing 1C)
- SERPINE2 (serpin family E member 2)
- LARS1 (leucyl-tRNA synthetase 1)
- SBF2 (SET binding factor 2)
- PTMA (prothymosin alpha)
- CADM1 (cell adhesion molecule 1)
- SFTPA2 (surfactant protein A2)
- SEC24A (SEC24 homolog A, COPII component)
- RBPJ (recombination signal binding protein for immunoglobulin kappa J region)
- POTEF (POTE ankyrin domain family member F)
- ATP1B3 (ATPase Na+/K+ transporting subunit beta 3)
- YEATS2 (YEATS domain containing 2)
- UBR5 (ubiquitin protein ligase E3 component n-recognin 5)
- RPS2 (ribosomal protein S2)
- TSC22D2 (TSC22 domain family member 2)
- IMMP2L (inner mitochondrial membrane peptidase subunit 2)
- NLGN1 (neuroligin 1)
- TENM1 (teneurin transmembrane protein 1)
- LCORL (ligand dependent nuclear receptor corepressor like)
- UBA6 (ubiquitin like modifier activating enzyme 6)
- NAMPT (nicotinamide phosphoribosyltransferase)
- PTPN12 (protein tyrosine phosphatase non-receptor type 12)
- ATP1A4 (ATPase Na+/K+ transporting subunit alpha 4)
- ANKRD11 (ankyrin repeat domain 11)
- CDK6 (cyclin dependent kinase 6)
- SPARC (secreted protein acidic and cysteine rich)
- MMP12 (matrix metallopeptidase 12)
- DYRK1A (dual specificity tyrosine phosphorylation regulated kinase 1A)
- NOP58 (NOP58 ribonucleoprotein)
- SLC20A1 (solute carrier family 20 member 1)
- MSI2 (musashi RNA binding protein 2)
- KMT2C (lysine methyltransferase 2C)
- SPTBN1 (spectrin beta, non-erythrocytic 1)
- BRWD3 (bromodomain and WD repeat domain containing 3)
- RAB7A (RAB7A, member RAS oncogene family)
- MATR3 (matrin 3)
- TRA2A (transformer 2 alpha homolog)
- FAF1 (Fas associated factor 1)
- ITGB3 (integrin subunit beta 3)
- P4HA1 (prolyl 4-hydroxylase subunit alpha 1)
- JARID2 (jumonji and AT-rich interaction domain containing 2)
- SNU13 (small nuclear ribonucleoprotein 13)
- SMG1 (SMG1 nonsense mediated mRNA decay associated PI3K related kinase)
- PGK1 (phosphoglycerate kinase 1)
- RNF145 (ring finger protein 145)
- SREBF2 (sterol regulatory element binding transcription factor 2)
- TNIK (TRAF2 and NCK interacting kinase)
- PUM2 (pumilio RNA binding family member 2)
- PPFIBP1 (PPFIB scaffold protein 1)
- NPM1 (nucleophosmin 1)
- QKI (QKI, KH domain containing RNA binding)
- IGF2BP2 (insulin like growth factor 2 mRNA binding protein 2)
- MAML3 (mastermind like transcriptional coactivator 3)
- SCAF11 (SR-related CTD associated factor 11)
- ESYT2 (extended synaptotagmin 2)
- IL1RAP (interleukin 1 receptor accessory protein)
- CLTC (clathrin heavy chain)
- SKIC3 (SKI3 subunit of superkiller complex)
- CNIH3 (cornichon family AMPA receptor auxiliary protein 3)
- INPP5F (inositol polyphosphate-5-phosphatase F)
- MARK3 (microtubule affinity regulating kinase 3)
- TRIM33 (tripartite motif containing 33)
- UBQLN1 (ubiquilin 1)
- MLEC (malectin)
- GNL3 (G protein nucleolar 3)
- CEP350 (centrosomal protein 350)
- BTAF1 (B-TFIID TATA-box binding protein associated factor 1)
- DHX15 (DEAH-box helicase 15)
- EIF4G1 (eukaryotic translation initiation factor 4 gamma 1)
- TIMP3 (TIMP metallopeptidase inhibitor 3)
- ZCCHC7 (zinc finger CCHC-type containing 7)
- ZFAND3 (zinc finger AN1-type containing 3)
- CAPRIN1 (cell cycle associated protein 1)
- BIRC6 (baculoviral IAP repeat containing 6)
- RPS6 (ribosomal protein S6)
- LUC7L3 (LUC7 like 3 pre-mRNA splicing factor)
- LDLRAD3 (low density lipoprotein receptor class A domain containing 3)
- FAM13A (family with sequence similarity 13 member A)
- ASXL1 (ASXL transcriptional regulator 1)
- RRBP1 (ribosome binding protein 1)
- CDK19 (cyclin dependent kinase 19)

Decreased expression (100):
- VIM (vimentin)
- UBC (ubiquitin C)
- ANKRD1 (ankyrin repeat domain 1)
- HSPA5 (heat shock protein family A (Hsp70) member 5)
- EEF2 (eukaryotic translation elongation factor 2)
- RPS27A (ribosomal protein S27a)
- TM4SF1 (transmembrane 4 L six family member 1)
- TXNRD1 (thioredoxin reductase 1)
- SQSTM1 (sequestosome 1)
- TMSB10 (thymosin beta 10)
- RPS3 (ribosomal protein S3)
- ENO1 (enolase 1)
- CXCL8 (C-X-C motif chemokine ligand 8)
- MT2A (metallothionein 2A)
- AHNAK (AHNAK nucleoprotein)
- RPL23 (ribosomal protein L23)
- GBE1 (1,4-alpha-glucan branching enzyme 1)
- ABL2 (ABL proto-oncogene 2, non-receptor tyrosine kinase)
- CD44 (CD44 molecule (IN blood group))
- EMP1 (epithelial membrane protein 1)
- FLNA (filamin A)
- CTNNA1 (catenin alpha 1)
- NAV2 (neuron navigator 2)
- APOD (apolipoprotein D)
- ARL6IP1 (ARL6 interacting reticulophagy regulator 1)
- PCBP2 (poly(rC) binding protein 2)
- SCD (stearoyl-CoA desaturase)
- HSP90AB1 (heat shock protein 90 alpha family class B member 1)
- RUNX1 (RUNX family transcription factor 1)
- HDAC9 (histone deacetylase 9)
- ICAM1 (intercellular adhesion molecule 1)
- LOC112694756 (uncharaterized LOC112694756)
- SOD2 (superoxide dismutase 2)
- SERPINA3 (serpin family A member 3)
- HLA-E (major histocompatibility complex, class I, E)
- FRMD4A (FERM domain containing 4A)
- DIAPH1 (diaphanous related formin 1)
- EXOC6B (exocyst complex component 6B)
- RPLP1 (ribosomal protein lateral stalk subunit P1)
- SLC38A1 (solute carrier family 38 member 1)
- WWTR1 (WW domain containing transcription regulator 1)
- IER3 (immediate early response 3)
- IL1RAPL1 (interleukin 1 receptor accessory protein like 1)
- NPC1 (NPC intracellular cholesterol transporter 1)
- ZBTB20 (zinc finger and BTB domain containing 20)
- GPRC5A (G protein-coupled receptor class C group 5 member A)
- RPL30 (ribosomal protein L30)
- RASAL2 (RAS protein activator like 2)
- FBXO32 (F-box protein 32)
- LRRTM4 (leucine rich repeat transmembrane neuronal 4)
- STK10 (serine/threonine kinase 10)
- PDE4D (phosphodiesterase 4D)
- KLF6 (KLF transcription factor 6)
- MYCBP2 (MYC binding protein 2)
- ASAP1 (ArfGAP with SH3 domain, ankyrin repeat and PH domain 1)
- RPS12 (ribosomal protein S12)
- RHOB (ras homolog family member B)
- UBR4 (ubiquitin protein ligase E3 component n-recognin 4)
- ANKRD28 (ankyrin repeat domain 28)
- LRRFIP1 (LRR binding FLII interacting protein 1)
- WARS1 (tryptophanyl-tRNA synthetase 1)
- MYH9 (myosin heavy chain 9)
- TMEM117 (transmembrane protein 117)
- ETV6 (ETS variant transcription factor 6)
- THSD7A (thrombospondin type 1 domain containing 7A)
- ASAP2 (ArfGAP with SH3 domain, ankyrin repeat and PH domain 2)
- PALM2AKAP2 (PALM2 and AKAP2 fusion)
- ERC1 (ELKS/RAB6-interacting/CAST family member 1)
- STARD13 (StAR related lipid transfer domain containing 13)
- MT1X (metallothionein 1X)
- EZR (ezrin)
- MCL1 (MCL1 apoptosis regulator, BCL2 family member)
- ST13 (ST13 Hsp70 interacting protein)
- MLPH (melanophilin)
- FILIP1 (filamin A interacting protein 1)
- RPL31 (ribosomal protein L31)
- OSBPL10 (oxysterol binding protein like 10)
- JUN (Jun proto-oncogene, AP-1 transcription factor subunit)
- TP63 (tumor protein p63)
- NIBAN2 (niban apoptosis regulator 2)
- SVIL (supervillin)
- MAN1A2 (mannosidase alpha class 1A member 2)
- CERS2 (ceramide synthase 2)
- PSD3 (pleckstrin and Sec7 domain containing 3)
- HNRNPA2B1 (heterogeneous nuclear ribonucleoprotein A2/B1)
- DOCK5 (dedicator of cytokinesis 5)
- PLOD2 (procollagen-lysine,2-oxoglutarate 5-dioxygenase 2)
- SET (SET nuclear proto-oncogene)
- FUS (FUS DNA/RNA binding protein)
- CALR (calreticulin)
- CLIC4 (CLIC family member 4)
- RPL37A (ribosomal protein L37a)
- NAV1 (neuron navigator 1)
- APLP2 (amyloid beta precursor like protein 2)
- NFKB2 (nuclear factor kappa B subunit 2)
- SNX29 (sorting nexin 29)
- PNRC1 (proline rich nuclear receptor coactivator 1)
- MIB1 (MIB E3 ubiquitin protein ligase 1)
- PCBP3 (poly(rC) binding protein 3)
- FBXL17 (F-box and leucine rich repeat protein 17)
